Capmatinib_A-172
Homo sapiens, Harmonizome dataset Tahoe Therapeutics Tahoe 100M Perturbation Atlas

Capmatinib perturbation in A-172 cell line (Tahoe Therapeutics)

Set type: drug perturbation
Association: gene-drug perturbation associations by differential expression of gene following drug perturbation
Measurement: gene expression by RNA-seq

Increased expression (100):
SPARC KCNMA1 PODXL CDH13 CALR HDAC9 TRIO GBE1 S100A10 DST LDHA PALM2AKAP2 HSP90B1 PRKAG2 YWHAG ABL2 COL5A1 CSTB SLC39A11 RHOBTB3 MDM2 ANKRD11 AHNAK2 P4HB RND3
LMNA ALCAM HSPB1 SQSTM1 PTMA PBX3 HIVEP2 NDRG1 IGFN1 ZMIZ1 CANX BCL2L1 NEDD4 NAV2 HERC4 RPL37A FLNA FLNB FSTL1 ARHGEF10 EGFR ANXA1 PRRC2C MBNL2 DSPP
TLE4 UCHL1 FBXL7 ANKRD30B TPM4 RASAL2 APP FMN2 SPTBN1 SP100 HSPA5 RPS3 INTS6 MBNL1 ENO1 HS3ST3A1 ASCC3 CYTH3 CACNA2D3 CAPN2 XKR6 BHLHE40 KRT18 OR51B5 CLIP1
MACF1 EEF2 ITGA3 SEMA3C ACTN1 ACTG1 TNFAIP3 PKM MPRIP BTBD10 ASPH TUFT1 SPTAN1 STAT3 RPS12 RAB11FIP3 ADAM32 ERBIN GADD45A IFI6 NEDD4L PEA15 RPS2 GPRC5A SLC39A14

Decreased expression (100):
AKAP12, DCBLD2, IGFBP3, LOX, FBN1, VIM, PLAT, COL1A2, MT2A, NAV1, SERPINE1, PSD3, DLG1, COL8A1, ABCA1, CD44, LOXL2, COL5A2, STC1, ZBTB20, SOD2, TFPI, RSAD2, FNDC3B, SEMA5A,
MX2, KLF7, FTH1, AKT3, DPYSL3, PHLDA1, NHS, ADAMTS6, SLC5A3, GLIS3, SP3, SUCNR1, FRMD4A, ITGB1, UBC, THBS2, HIVEP3, IFIT3, PRSS23, ANXA2, SBF2, LOC112694756, ARL15, IFIT2, EPAS1,
ARL4C, TAGLN2, ITGA2, ELL2, MYADM, GPC6, SERPINE2, RUNX1, RTN4, TMSB10, PARP14, EHBP1, SVIL, UAP1, ATP13A3, PDE4D, TMOD1, COL3A1, AFAP1, MARCKS, TNIP1, ZEB2, AUTS2, ERRFI1, PXDN,
POLR2A, SLC38A1, FRMD5, OGA, NFKBIZ, ZC3HAV1, CLU, DHRSX, CD99, MTSS1, PGK1, MT1X, B2M, PPFIBP1, COL6A1, COL6A2, WTAP, TDRD7, LRRC49, RNF145, TANC2, WWTR1, JAZF1, SDC4, KDM5B
